# BRD-K49865102_PD-0325901_HEPG2_24_h_0.04_um

Organism: Homo sapiens
Source: Harmonizome dataset LINCS L1000 CMAP Signatures of Differentially Expressed Genes for Small Molecules
Set type: small molecule perturbation
Association: gene-small molecule associations by differential expression of gene following small molecule perturbation
Measurement: gene expression by L1000 assay

Increased expression (328):
1060P11.3, ABAT, ABCA5, ABCC5, ABCC6, ABHD4, ACAA1, ACACB, ACAT2, ACSF2, ACSL1, ADGRG1, ADGRG2, ADH1B, AFP, AGT, AHSG, AKAP7, AKR1C1, AKR1C2, AKR1C3, ALDH2, ALDH3B1, ALDH6A1, ALDH8A1,
ALDOC, AMACR, ANG, ANK3, ANOS1, ANXA4, ANXA6, ANXA9, APOA2, APOC1, APOC3, APOE, APOM, AQP4, ARL8B, ARMCX3, ARMCX6, ASS1, ATP8A1, AUH, B4GALT1, BBOX1, BDH2, BHMT, BLNK,
BST2, C1orf115, C1RL, C2CD5, C5, CAST, CAT, CCDC28A, CCDC69, CCDC92, CCL4, CCL5, CCNG2, CDH1, CDKN1C, CDKN2C, CDO1, CEBPA, CEP70, CES1, CFB, CFI, CHI3L2, CLDN10, CLIC3,
CLU, COBL, COBLL1, COL21A1, CPS1, CRISP3, CRYAB, CTSV, CXCL12, CYBA, CYFIP2, CYP1B1, CYTH1, DACH1, DAPK1, DBI, DDIT4, DDX17, DDX3Y, DECR1, DEFB1, DHCR7, DHRS1, DHRS7, DHTKD1,
DMD, DSP, DST, DUSP1, DUSP22, EBP, ECHS1, EFS, EIF1AY, ELP1, EPHX1, EPS8L2, ERBB2, F7, FABP1, FADS1, FADS2, FAH, FAM171A1, FARP1, FAXDC2, FBN2, FEZ1, FGFR2, FGFR3,
FGG, FMO5, FOLR1, FOXO4, FTH1, FXYD2, FZD5, GALT, GATM, GDPD5, GK, GLUL, GM2A, GOLGA8H, GOLPH3L, GPER1, GPM6A, GPM6B, GPRC5B, GPX3, GSTA1, GSTA4, GSTP1, HAMP, HAUS4,
HDAC6, HLA-DQA1, HMGCS1, HMGCS2, HMGN3, HMOX1, HOXA5, HSDL2, ID2, ID4, IDH2, IFIT1, IFITM1, IFITM2, IGHMBP2, IL17RB, IMPA2, IRAG2, IRX5, KAZN, KCNJ16, KDM5D, KIF2C, KLF4, KLHDC2,
KLK5, KLRK1, KMO, KNG1, KRT16, KRT6A, KYNU, LGALS2, LGALS3BP, LGR4, LHPP, LIMCH1, LMBRD1, LMO2, LOXL1, LSS, LY75, LY86, MAF, MAGED1, MAGED2, MAMLD1, MAOA, MAP7, MEGF9,
MINDY1, MMP7, MMUT, MPC2, MSMO1, MT1M, MTMR11, MTSS1, MVP, MYLK, MYO10, MYO6, NBR1, NDRG2, NEDD9, NFIL3, NIPSNAP1, NLGN4X, NNT, NR1D2, NRCAM, NREP, NUPR1, NXT2, OAT,
OPN3, PAH, PARP2, PBLD, PBX3, PCK1, PCK2, PDCD4, PDLIM1, PDZK1, PECR, PGAP3, PGC, PHGDH, PHYH, PIK3R1, PJA2, PMM1, POR, PPFIBP2, PPL, PPM1H, PPP1R3C, PRKCZ, PROM1,
PRUNE1, PSD3, PSMB8, PSPH, PTX3, PYCARD, QDPR, QPRT, R3HDM2, RAB29, RAB9A, RARRES1, RBKS, RBP1, REEP1, RFX5, RGN, RGS2, RIDA, RNASE4, RPS11, SCD, SCPEP1, SEL1L3, SELENOP,
SEMA5A, SERPINA1, SERPINA3, SESN1, SFTPB, SFTPD, SH3BGRL, SH3YL1, SIDT2, SLC11A2, SLC26A2, SLC27A2, SLC47A1, SLC4A4, SLPI, SNHG32, SORBS2, SRC, ST6GALNAC2, STAT1, STAT3, STXBP2, SULT1A1, SULT1A2, SULT1C2,
SYNE2, TBX2, TCEAL4, TDRD7, TF, TGM2, TM7SF2, TMEM97, TMSB15A, TMT1A, TNFSF10, TPD52L1, TSKU, TSPYL5, TST, TTC38, TUBA1A, TXNIP, TYRP1, UBE2L6, UCP2, UGT2B28, VAT1, WDTC1, WWOX,
ZBTB38, ZNF586, ZNF91

Decreased expression (333):
HSPH1, REXO2, SOX4, EPHA2, INPP1, LIF, PDLIM5, COL6A3, AREG, FILIP1L, PTP4A3, MAP2K3, TLCD3A, CD74, C1QBP, SINHCAF, GRWD1, ADM, NPM3, MFSD12, NOLC1, CD9, SLC25A32, FGFR1, SPTBN1,
GNG11, CFLAR, SERPINB5, SLC12A2, BAZ1A, OSBPL10, PAK1IP1, SPARC, ATP2A2, EIF5A, SPRED2, ERO1A, TLR4, NOP16, CXCR4, KRT8, HBD, TMEM243, ALCAM, DUSP6, ECT2, ATP1B1, CPE, TSPAN4, ELK3,
FKBP5, SNX7, TCF7L2, SOX17, CEACAM1, CD93, TMC5, IGKV1-5, AP1S1, LOXL2, PECAM1, ACTN1, FOSL1, JCHAIN, ITGB5, TSC22D1, AKAP12, WARS1, GALNT7, PDLIM3, CLDND1, ASNS, KPNA2, P2RX5, TRAF5,
CCDC86, TCIM, ICAM1, STK17A, COL15A1, GYG1, SERPINB1, ANXA3, XBP1, SPRY2, CSNK1A1, NBL1, SLC2A3, PAWR, ENO1, PUS7, DKK1, TENT4A, DPT, TFPI2, ITGA6, CILP, PTGER2, GLRX, MCL1,
AEBP1, EEF1E1, CD58, LEF1, PLA2G2A, POLG2, PNP, EGR3, SLC5A6, ZNF395, IGKV4-1, CLDN7, SPRY4, CCL20, RGS5, SLC20A1, DUSP5, CXCL9, SLC16A3, IGFBP5, PRDX4, TGFBI, PFDN2, RRM2, ABCE1,
YWHAE, TFF1, PLAUR, ADORA2B, TFPI, BMP4, COL10A1, COL11A1, BHLHE41, FAP, DPY19L1, VCAN, GAL, NME1, LGALS3, PHLDA1, EIF2S1, LCN2, MAK16, PELI1, SDF2L1, SLC5A3, CST7, COL3A1, SPINK2,
SLCO4A1, JPT1, EPS8, GUCY1A1, NOP56, TFRC, CHST15, HK2, SLC2A1, GSPT1, PNO1, COL1A2, SLC38A1, HBEGF, MALL, FST, PMAIP1, ETS2, SPON1, PLAT, MAFF, HNRNPAB, ADGRF5, ITPR1, SYNCRIP,
FKBP14, HLA-DPA1, ALDH1A3, SMURF2, NNMT, HPRT1, THBS1, MMP9, SULF1, CCND2, GPRC5A, CHORDC1, CDC45, CHD7, CYTL1, TNFRSF21, RBPMS, TCFL5, UFD1, CLIC5, ANXA1, TMEM158, PKM, CALU, DSG2,
TXNRD1, ASPH, CD55, LUM, DDX21, DPYSL3, MYBPC1, EXOSC4, RCC1, MYH11, NT5E, EMP1, IGL, CEMIP2, TM4SF1, IER3, AGPAT5, KRT19, CXCL1, FABP5, RGCC, LPAR6, FBN1, TGFBR2, TNNT1,
ANO1, PGK1, TMEM204, HMGA1, JAG1, SRM, ADRM1, CYCS, IL13RA1, BACH2, LGALS8, CCND1, EIF1AX, EPCAM, TNC, MYDGF, ENO2, PMP22, ACSL5, F2RL1, EGR1, TIMP1, CALD1, WDR3, UPP1,
RND3, IL32, CXCL8, TACSTD2, BYSL, ESR1, ERG, ADAM9, IGF1, THBS2, TNFRSF12A, MMP12, GDF15, GEM, CD200, FAM3C, SDC2, CEMIP, POU2AF1, HLA-DRB1, XIST, ACTG2, IFRD2, ABCB1, ECM1,
NOC3L, SPRY1, TCF4, BZW2, STEAP1, CCN1, COL1A1, MAGEA3, RRS1, IGFBP4, DHRS2, SERPINE1, IGHM, ENOPH1, DDAH1, PSMG1, HLA-DRA, BOP1, PHLDA2, MCAM, RNASE1, PFKP, KRT18, FAT1, FHL2,
IFI16, SPTAN1, MMP2, PITPNC1, CXCL11, RGS16, STC1, S100A9, ODC1, GREM1, PDAP1, SPARCL1, PDGFRL, NQO1, PLOD2, MYC, THY1, PLAU, IPO13, FLT1, KIT, SHC1, MGAM, CXCL14, IGKC,
EREG, SERPINE2, RAPGEF5, HES1, TSPAN5, TFF3, SLC16A1, HAPLN1
